# Rostral And Caudal Serotonergic Neuron-Enriched Genes PMID20071532

Organism: Mus musculus
Source: Enrichr library HDSigDB Mouse 2021
Set type: gene signatures collected for Huntington's disease research
Resource: https://www.hdinhd.org/

Genes (241):
Syp, Pcdha5, Igfbp5, St8sia3, Pcdha3, Gpd2, Ssbp2, Zdbf2, Disp2, Dnah1, Mgat4c, Comtd1, Anks1b, Ica1, Lcorl, Pde7b, Vsnl1, Pds5b, S100a10, Ccdc112, Dsel, Rit1, Asb4, Nr3c1, Klhdc8b,
Ptprn, Acot10, Ppp1r3e, Jakmip1, Ldoc1, Trim36, Lyrm9, Fam184a, Foxp1, Snurf, Asic2, Ydjc, Gria4, Dach2, Crtac1, Lrrc3, Ralyl, Ccdc149, Dusp3, Plcxd2, Ablim3, Fads3, Stxbp5l, Fryl, Gprasp3,
Maob, Lgi3, Rnf112, Myo6, Pcdha10, Gnb4, Enpp4, Camk1d, Tgfb1i1, Zfpm1, Pcdha7, Gnai1, Oprl1, Pcdha8, Calcr, Pcdha11, Gchfr, Tmed8, Smarca1, Ddc, Nucb2, Cdh22, Jph4, Pcdhac1, Penk,
Slc6a4, Nalcn, Nap1l5, Tunar, Pcdhac2, Cers4, Rab9b, Tmem176b, Fgd5, Fam181b, Tspan17, Sv2b, Gabra5, Tmod2, Fxyd7, Hmgcll1, Slc2a13, Dynlt3, Znrf2, Cyp4x1, Prkcb, Hk1, Resp18, Tram1l1, Cpne4,
Nln, Chgb, Rimkla, Septin8, Kcnb1, Clcn3, Pcdha9, Sdcbp, Me1, Htr1b, Qpct, Gprasp2, Tox, Cntn1, Nrg3, Pcdha4b, Slc16a2, Atp8a1, Sorcs3, Baiap3, Rimbp2, Tmem164, Peg3, Ahi1, Hbegf,
Kifc3, Smpdl3a, Gata2, Nfe2l3, Vtn, Hspa12b, Nebl, Rcan1, Alcam, Osbpl10, Rras2, Irs1, Mmp16, Ago2, Rab3d, Stx1a, Kif26a, Metrnl, Maoa, Tmem176a, Zwint, Hacd1, Pcdha2, Usp29, Hsd3b7,
Cryba2, Zdhhc24, Slc10a4, Pomgnt2, Grip2, Ebf4, Endod1, Arhgdig, Ppp1r17, Nkx2-2, Snrpn, Taf9b, Slc18a2, Rcan3, Tpd52, Ndn, Cdc50a, Ccdc184, Galntl6, Gch1, Retreg1, Lmx1b, Htr1a, Pnma1, Ero1a,
Clmn, Negr1, Tmem150c, Xrcc4, Gnaz, Tph2, Grik2, Adam23, Gprin2, Hepacam2, Cgref1, Prkar1b, Dnajc12, Fev, Cacna2d1, Camk1, Scn9a, Pcdha6, Krt1, Gng4, Pcdha1, Scg2, Slco3a1, Ppm1m, Coro1a,
Cobl, Zcchc12, Smad2, Adgra1, Syt1, Jazf1, Pcbd1, Them4, St8sia4, Usp27x, Neto1, Crb1, Ccdc3, Necab2, Gsn, Cdyl2, Cnp, Arhgap24, Rab21, Slc6a1, Gata3, Trpv2, Scn3b, Nrsn2, Cacnb2,
Plpp2, Grb10, Syt17, Abtb2, Cpq, Dipk2a, Ptger3, Pde2a, Cmtm8, Tpbg, Nipa1, Trank1, Acsl5, Exoc6, Fgf14, Kndc1

Study: PMID:20071532
